GATA6 KO MOUSE GSE52317 CREEDSID GENE 357
Mus musculus, Enrichr library TF Perturbations Followed by Expression

Study: GSE52317
Set type: genes differentially expressed after knockdown, knockout, mutation or overexpression of the named gene
Resource: http://www.ncbi.nlm.nih.gov/geo/

Up-regulated or higher (225):
Abca5 Abcb4 Abhd16b Acta1 Acta2 Adamts20 Akap5 Akr1b10 Amot Ang Ankrd35 Ano5 Apoa2 Arhgdib Arhgef19 Arl8a Art4 Asns Astn2 Atf3 Atp13a3 Atp8a2 Aurkaip1 B3galt2 Bbs2
Bmp5 Btg2 Ccbe1 Ccdc184 Ccdc68 Ccdc8 Ccdc80 Ccdc91 Ccnd2 Cd109 Cd200 Cd9 Cilp Clip4 Cnksr1 Col14a1 Col1a1 Col1a2 Col3a1 Cpa3 Cpe Ctsk Cwc22 Cyfip2 Cyp39a1
Ddhd1 Dpysl3 Drd2 Dsel Edn3 Lbp Eif5a2 Enpep Eya1 Fam81a Fap Fcgr4 Fgl2 Fhl3 Flnc Frzb Gabra1 Gas5 Gask1b Gast Golm2 Gpr137b Grm1 H2bc21 Hadh
Hamp Hcn1 Herc6 Hsd17b7 Hspb1 Hspe1 Hsph1 Ier5 Ifi209 Ifit1 Ifit2 Ifit3 Igsf9b Inmt Ints7 Josd2 Kcna4 Kcnj11 Kcnmb1 Kctd16 Klrc2 Kmt2e Kpna2 Krt6a Lamc2
Lce1c Lgr6 Lims2 Lmntd1 Lmo2 Lpcat2 Lrrc55 Lrrcc1 Lsm3 Lynx1 Man2a2 Map1a Map2k6 Map6 Mcm6 Mest Mfap4 Mfap5 Mgst1 Mir301b Mir383 Mir487b Mkx Mmrn1 Mr1
Mrap2 Mybphl Myh7 Myl4 Myl7 Myo7a Myot N4bp2l2 Nap1l2 Nek3 Nherf4 Niban1 Nlrc3 Nox4 Nppa Nppb Nr4a1 Nr4a3 Nrn1 Nrsn1 Nxpe4 Oas2 Otud1 P4ha1 Pacsin1
Pcolce2 Pcp4l1 Pcsk6 Pde7b Pde8a Pgap2 Phlda1 Phlda3 Pkdcc Pkig Plaat1 Plekho1 Plet1 Postn Ppm1e Prkcq Prnd Prxl2b Ptk2b Ptprn2 Pts Pxylp1 Rab6b Rell1 Rftn2
Rgs7 Rims2 Rnasel Robo2 Rorb Rps6ka2 Rtn4rl1 Sash3 Scn4b Sdc4 Sh3gl2 Shisa4 Sik1 Sipa1l1 Six1 Slc16a12 Slc16a7 Slc38a1 Slc7a1 Slc9a3 Slit2 Snap91 Snord53 Snupn Sorcs2
Sparc Sprr1a Spta1 St3gal2 Svep1 Tgfb2 Tgfb3 Thbs1 Thbs4 Tmem109 Tmem163 Tmem176b Tmem196 Tnni3k Trappc2l Trappc4 Trim5 Trpm3 Tspan5 Uchl1 Usp40 Vash2 Vegfd Vsig4 Xirp2

Down-regulated or lower (208):
Abca12, Abcd2, Abhd1, Abhd2, Abracl, Acot1, Acot7, Acsm5, Acss3, Adra1a, Amy1, Angpt1, Asb15, Atp10d, Auh, Bambi, Bcat2, Blvrb, Cacna1g, Ccdc122, Ccn4, Cdh20, Cdk5rap1, Cenpf, Cers6,
Cmbl, Cmtm8, Cnksr3, Colec12, Creg1, Crygd, Csdc2, Ctla4, Cubn, D2hgdh, Ddx59, Ddx60, Dhx57, Gpt, Echdc1, Efnb3, Egf, Elovl7, Emp2, Epn3, Esco1, Etfbkmt, Fah, Fam72a, Fgf14,
Fig4, Fign, Fkbp5, Fstl4, Gabrg3, Gcnt1, Gdpd3, Gem, Gnb3, Gpr158, Gpr22, Gpr75, Gstm2, Gsto2, Gstp1, Gzma, Hey2, Hhatl, Hmgcs2, Hp, Il15, Impa2, Inpp4b, Isyna1, Itpr2,
Kcnd2, Kcne1, Kcnj14, Kcnv2, Klhdc1, Klhl38, Klhl7, Klk1, Lad1, Lama5, Lamb3, Lclat1, Lcn2, Lepr, Lgi1, Lmo7, Lrrc15, Lrrc69, Lrtm1, Lyplal1, Maob, Meig1, Mir202, Mir216b, Mir409,
Mir99a, Mmp12, Mov10l1, Mpeg1, Mrap, Mrpl15, Mrpl20, Mrps25, MT2A, Mttp, Mylip, Nadk2, Ninj1, Nlrp10, Npl, Nt5c1a, Nt5dc2, Nt5dc3, Nt5e, Ntn1, Ociad2, Pah, Parvg, Pcdhb12, Pde1c,
Pdk4, Pdzrn3, Penk, Pex11a, Pfkfb1, Pik3r1, Pla2g5, Pla2g7, Plbd1, Plekha7, Plekhf1, Plscr2, Pm20d1, Pnp, Rbp7, Polr3g, Ppil1, Prps2, Prr33, Prss55, Prune2, Psma8, Ptchd3, Ptgds, Rab9,
Rad51ap1, Ralgps2, Rasl10a, Rbfox1, Rhd, Rhno1, Riok3, Rnase1, Rnf122, Rnls, Rplp1, Rragd, Rtl3, Scarna17, SCD5, Scn4a, Sdhc, Sec31b, Sfxn4, Sh2d4a, Slc15a2, Slc1a4, Slc22a3, Slc35f1, Slc46a2,
Slc47a1, Slc4a3, Slc4a4, Smim5, Snora28, Snord104, Snord87, Snrpe, Srgap1, Stc2, Stk39, Sun3, Synj2, TAAR3P, Tango6, Tecrl, Tekt5, Tfdp2, Tmem144, Tmprss13, Tnfaip2, Trpm8, Tst, Ttc12, Ucp3,
Ush1c, Vwa3a, Washc3, Wdfy1, Wnk2, Zc3h6, Zfp30, Zmat4
